BRD-K64800655_PHA-793887_MCF10A_24_h_1.11_um
Homo sapiens, Harmonizome dataset LINCS L1000 CMAP Signatures of Differentially Expressed Genes for Small Molecules

Set type: small molecule perturbation
Association: gene-small molecule associations by differential expression of gene following small molecule perturbation
Measurement: gene expression by L1000 assay

Increased expression (64):
1060P11.3, ACTA2, AKR1B10, CD24, CD55, CDH1, CHGB, CHST15, COL4A1, COL6A3, CSRP1, CTTN, CYB5R1, DSP, EPB41L4B, EZR, FABP4, FAM30A, FLNB, GJA1, GPRC5A, GSN, H1-2, H2AC6, H2BC12,
H2BC12L, H2BC5, HBB, HEBP2, HLA-DQA1, HLA-DQB1, ISG20, KRT16, KRT81, LAMP2, LXN, MAF, MAP7, NXN, OPTN, OXSR1, PALLD, PEG10, PHF20, POU2AF1, PPP1R13B, PRAME, S100A7, S100A8, SEL1L3,
SLC16A6, SPINT2, SPRR3, STC2, STXBP2, TBC1D9, TCEAL4, TCF4, TFRC, TM4SF1, TNFAIP2, TPM2, TSPAN13, VCL

Decreased expression (93):
ALDH1A3, ANPEP, ASF1B, ASPM, AURKB, BCHE, BIRC5, CA2, CCNA2, CCNB2, CCNF, CDC20, CDC45, CDH2, CDKN3, CDT1, CENPA, CENPF, CENPU, CEP55, CRTAP, DDIT4, DDX39A, DHFR, DLGAP5,
DTL, E2F2, ELP5, ETV1, FOXM1, GINS2, GTSE1, GULP1, H2AX, H4C3, HMGB2, HMMR, HOXA5, HOXB2, IGFBP5, KIF14, KIF15, KIF18B, KIF20A, LBR, LIG1, LMNB1, MAD2L1, MCL1, MCM4,
MCM5, MCM7, MGP, MYBL2, NBN, NCAPG, NDC80, NUCKS1, PARP2, PCLAF, PHGDH, PLAAT4, PLAT, PLK1, POLE2, RACGAP1, RHOBTB3, RNF130, RRM2, SLC3A1, SLC4A4, SLIT2, SMC1A, SMC4, STMN1,
TACC3, TMEM123, TMPO, TMT1A, TNFSF10, TOP2A, TP53, TRBC1, TRIB2, TRMT5, TTK, TYMS, UBE2S, UNG, USP1, WNT5A, YKT6, ZFTA
